# NPC26

Organism: Homo sapiens
Source: Enrichr library LINCS L1000 Chem Pert Consensus Sigs
Set type: genes differentially expressed after treatment with a drug or compound
Resource: https://maayanlab.cloud/sigcom-lincs/#/Download

Up-regulated or higher (239):
KRT6B, MT1X, IRS1, TRIM29, IGFBP6, TMEM147, CTSL, GPX2, TRAF5, PHC2, CD55, BEX3, MACF1, RND3, MT1H, MT1G, DUSP5, STUB1, AMDHD2, EPB41L4B, PRNP, VAT1, MSRB2, SLC7A5, DUSP4,
SOX9, IGF2BP3, ITGB4, ITGA6, PHLDA1, MYC, IMP4, PI3, ATF4, CRISP3, LARP6, STC2, MKNK2, HDDC2, TST, SERPINB1, RHOBTB3, AKR1C1, TSPAN4, DDIT3, KRT7, PHF11, DHRS7, GALE, RRAGD,
LY96, SPP1, AKR1B10, ASNS, KRT14, PYGB, DCLK1, NRCAM, SERPINB5, EPHA2, CDCP1, TIMM9, FTH1, EGR1, CD163, NPC1, POLD4, TNFRSF12A, SYNJ2, HMGCS2, CDKN1A, MGLL, MET, PERP, LAMB3,
KRT81, TGIF1, SLC7A1, ELOVL1, SPRY2, FHL2, ABLIM1, TPBG, TFF1, TYMP, LMO4, ITPR3, PFDN2, SMOX, SCRN1, SLC35G2, CALML5, TP53I3, ISG20, MMP7, INPP1, SERPINA1, POPDC3, GRB10, RBBP8,
PLAT, SLCO4A1, TBCB, EREG, MICALL1, ANO1, MAN2A1, CHI3L1, AREG, SLPI, ANAPC13, PMAIP1, SLCO1B3, IFRD1, PHGDH, SLC67A1, SEL1L3, MT1HL1, JADE2, DDIT4, NQO1, CDC25B, KLHL21, AHNAK2, TRIB3,
FOSL1, SLC30A1, NMNAT2, POGK, HTATIP2, TXNRD1, MLLT11, AKR1C2, RIPK2, PDGFA, EPS8, SLN, SPG21, ALDH3A1, PSAT1, TIMP1, LRRC8D, PTX3, MVP, MYOF, GLRX, CBS, ARG1, TPD52L1, INHBE,
ANK3, HMGA2, NT5E, S100P, SFN, KYNU, VEGFA, TNFRSF10B, NAV2, SHMT2, AKR1C3, GDF15, PHLDA2, LAMC2, FZD6, ELF5, UPP1, SLC38A1, MLPH, AP2B1, SQSTM1, HMOX1, SLC7A11, SIK1, MT1F,
KLF5, SLC39A14, DRAM1, DST, HEXB, MUC5B, CAPRIN2, STEAP3, CEBPB, GCLM, GNPDA1, STAP2, ABCC3, AMIGO2, RAB29, TM4SF1, BASP1, NUPR1, GPR37, PCK2, S100A12, PLPP2, FXYD5, SERPINB2, IL13RA2,
DUSP3, DUSP6, GFPT1, MOCOS, KRT17, EIF4EBP1, S100A11, GABRP, DDX10, TPP1, CXCL2, DDAH1, CTSB, RELB, EGFR, CA2, F2RL1, LIF, RHOF, XPOT, IFRD2, IDE, KRT16, CHIC2, ARHGEF2,
DDX21, CEBPG, ZIC1, VEGFC, CHAC1, DKK1, NTRK2, RIOX2, SLC3A2, CA12, DNAJA3, TRIP6, OXA1L, KRT23

Down-regulated or lower (242):
A2M, ACAT2, ACSL3, ADA, ADAM22, ADGRF5, ADH1B, ADIPOQ, AEBP1, AKAP7, ALDH1A2, ALDOC, AMACR, ANOS1, AOC3, ARHGAP15, ARHGDIB, ARL6IP1, ARRB1, ASCL1, ASPN, ATP5MC3, ATP5MG, ATP5PF, BIRC5,
BNIP3L, BPIFA1, BRD8, BRINP3, C1QTNF3, C7, CALCA, CALD1, CALR, CASP2, CCL2, CCL4, CCNA2, CCND2, CCNF, CD200, CD83, CD99, CDC25A, CDC45, CDH2, CDKN2C, CES1, CETN2, CFAP20,
CHRDL1, COL10A1, COL11A1, COL5A1, COLEC12, COMP, COQ8A, COX7B, CPE, CRLF1, CSPG5, CSRP2, CX3CR1, CXADR, CYB5A, CYP1B1, CYP4B1, CYP51A1, DBI, DCK, DDX3Y, DEGS1, DHCR24, DHCR7, DHFR,
DHRS11, DHRS2, DIPK1A, DNAJA1, DNAJB4, DPT, DTX4, EAPP, EGLN3, EIF1AY, EIF4A3, EMP2, EPB41L2, EZH2, F2R, FADS2, FAM117A, FASN, FEN1, FGG, FHL1, FNBP1, GAL, GAS1, GATA2,
GINS2, GLO1, GNAL, GNAS, GNPTAB, GPATCH8, HAT1, HELLS, HIBCH, HILPDA, HLA-DQA1, HMGB3, HMGCR, HMGCS1, HMMR, HSPA8, HSPE1, IDI1, IGFBP5, INSIG1, IQGAP2, ISYNA1, ITM2A, ITM2C, KCNN2,
KCTD12, KDM5D, KIF18B, KIF20A, KMO, LBH, LDB2, LIG1, LIMCH1, LITAF, LPCAT1, LPL, LRRC15, LSM5, LSP1, LYPD1, MAF, MAGEH1, MAL, MAOA, MATN2, MCM5, MEIS1, MEIS2, MFAP4,
MGP, MORF4L1, MSMB, MSMO1, MYCL, NARF, NBL1, NCAPD3, NDN, NDUFA1, NEDD9, NELL2, NME4, NMU, NOTCH1, NPTX2, NPY, NR2F1, NREP, NSDHL, NUAK1, NUSAP1, NYNRIN, OLR1, OTULINL,
P4HA1, PCP4, PFKL, PGK1, PLA2G2A, PLN, PLOD2, PRKAR2B, PRKCB, PTGER4, PTGIS, RAB11A, RAB11FIP1, RAD21, RAI2, RARRES2, RASA4, RBM3, RGS1, RPS4Y1, RRM2, SC5D, SCD, SEC23A, SERPINF1,
SFPQ, SFRP4, SFTPA2, SFTPB, SLC19A1, SLC25A1, SMAD7, SNRNP25, SNX10, SORBS1, SPARC, SPINK2, SPOCK1, SPON1, SQLE, SRI, STMN1, SULF1, SYNPO, TARDBP, TARP, THBS1, THBS2, TIAM1, TIMP3,
TK1, TKTL1, TMEM100, TMEM255A, TMPO, TMSB15A, TNS1, TSPAN12, TSPAN13, TUBA1A, TUBB, UBB, UBL5, UNG, UQCRC2, VCAN, XYLT1
